Gene list: CPC002 HCC515 6H-nortriptyline hydrochloride-10.0
Species: Homo sapiens
Database: Enrichr library LINCS L1000 Chem Pert
Set type: genes differentially expressed after treatment with a drug or compound
Resource: https://clue.io/

Up-regulated or higher (61):
- B9D1 (B9 domain containing 1)
- FBXW10B (F-box and WD repeat domain containing 10B)
- CCL18 (C-C motif chemokine ligand 18)
- MACROH2A1 (macroH2A.1 histone)
- ASMTL (acetylserotonin O-methyltransferase like)
- H2AX (H2A.X variant histone)
- CACYBP (calcyclin binding protein)
- HSPH1 (heat shock protein family H (Hsp110) member 1)
- BRD3OS (BRD3 opposite strand)
- ABL1 (ABL proto-oncogene 1, non-receptor tyrosine kinase)
- GPRASP3 (G protein-coupled receptor associated sorting protein family member 3)
- CIAPIN1 (cytokine induced apoptosis inhibitor 1)
- GMNN (geminin DNA replication inhibitor)
- NALF2 (NALCN channel auxiliary factor 2)
- C5 (complement C5)
- CBX3 (chromobox 3)
- DLGAP1 (DLG associated protein 1)
- MARS1 (methionyl-tRNA synthetase 1)
- LHCGR (luteinizing hormone/choriogonadotropin receptor)
- CHRDL1 (chordin like 1)
- COQ8A (coenzyme Q8A)
- CARHSP1 (calcium regulated heat stable protein 1)
- GINS2 (GINS complex subunit 2)
- AMZ2 (archaelysin family metallopeptidase 2)
- PGAM1 (phosphoglycerate mutase 1)
- RPS6KB1 (ribosomal protein S6 kinase B1)
- ZNF589 (zinc finger protein 589)
- CLCN7 (Cl-/H+ antiporter 7)
- PTK2B (protein tyrosine kinase 2 beta)
- AK2 (adenylate kinase 2)
- MELK (maternal embryonic leucine zipper kinase)
- DSG2 (desmoglein 2)
- DICER1 (dicer 1, ribonuclease III)
- ITGA6 (integrin subunit alpha 6)
- ZNF646 (zinc finger protein 646)
- NOTCH1 (notch receptor 1)
- CLPX (caseinolytic mitochondrial matrix peptidase chaperone subunit X)
- CA12 (carbonic anhydrase 12)
- CCHCR1 (coiled-coil alpha-helical rod protein 1)
- GNB5 (G protein subunit beta 5)
- CACNA1D (calcium voltage-gated channel subunit alpha1 D)
- ZWINT (ZW10 interacting kinetochore protein)
- BATF (basic leucine zipper ATF-like transcription factor)
- CBLB (Cbl proto-oncogene B)
- NOP14-AS1 (NOP14 antisense RNA 1)
- ITGA5 (integrin subunit alpha 5)
- MNAT1 (MNAT1 component of CDK activating kinase)
- NAXD (NAD(P)HX dehydratase)
- EPS15 (epidermal growth factor receptor pathway substrate 15)
- IRS4 (insulin receptor substrate 4)
- ARHGAP28 (Rho GTPase activating protein 28)
- CLN5 (CLN5 lysosomal BMP synthase)
- THAP9 (THAP domain containing 9)
- CBFA2T2 (CBFA2/RUNX1 partner transcriptional co-repressor 2)
- NR0B1 (nuclear receptor subfamily 0 group B member 1)
- DLGAP4 (DLG associated protein 4)
- ATXN1 (ataxin 1)
- CCL8 (C-C motif chemokine ligand 8)
- GAS2 (growth arrest specific 2)
- ZNF329 (zinc finger protein 329)
- CLEC4A (C-type lectin domain family 4 member A)

Down-regulated or lower (24):
- AKR1A1 (aldo-keto reductase family 1 member A1)
- ALDH18A1 (aldehyde dehydrogenase 18 family member A1)
- APOC4 (apolipoprotein C4)
- APOD (apolipoprotein D)
- ART3 (ADP-ribosyltransferase 3 (inactive))
- ASGR2 (asialoglycoprotein receptor 2)
- ASH1L (ASH1 like histone lysine methyltransferase)
- ATF4 (activating transcription factor 4)
- BRCA2 (BRCA2 DNA repair associated)
- CADM4 (cell adhesion molecule 4)
- CCNH (cyclin H)
- CD3E (CD3 epsilon subunit of T-cell receptor complex)
- CD93 (CD93 molecule)
- CDK5RAP3 (CDK5 regulatory subunit associated protein 3)
- COPS8 (COP9 signalosome subunit 8)
- FERMT2 (FERM domain containing kindlin 2)
- GFAP (glial fibrillary acidic protein)
- HIF3A (hypoxia inducible factor 3 subunit alpha)
- HSPA13 (heat shock protein family A (Hsp70) member 13)
- IGFBP1 (insulin like growth factor binding protein 1)
- INPP5D (inositol polyphosphate-5-phosphatase D)
- NOLC1 (nucleolar and coiled-body phosphoprotein 1)
- RETREG2 (reticulophagy regulator family member 2)
- TCOF1 (treacle ribosome biogenesis factor 1)
